Organism: Rattus norvegicus
Source: Enrichr library DrugMatrix
Set type: genes differentially expressed in rat or human cells and tissues after a compound
Resource: https://ntp.niehs.nih.gov/drugmatrix/

Up-regulated or higher (303):
Hmgb2, Vdac2, Capn15, Zeb1, Plec, Furin, Copa, Ythdf3, Coq10a, Wbp2, Nup155, Fabp4, Ppp1r18, LOC685548, Vim, Ccn2, Lgals3bp, Popdc2, Tuba1b, Perp, Ppp1r12c, Atp5mc1, Slc4a3, Gbp2, Kcna2,
Copb1, Lum, Fbxw11, Rere, Pcolce, Tnfsf12, Hsd17b10, Dsp, Col4a1, Plcg1, Prdx2, LOC100125365, Lyve1, Hnrnpk, Rtn1, Mylk3, Hmga2, Sorbs2, Plxnb1, Tcea3, Acta2, Rhot1, Hipk2, Rbbp7, Sulf2,
Ppfibp1, Hrg, Npepl1, Atad2, Gsta2, Poglut3, Cox18, Rps17, Eef1b2, Banf1, Lyz2, Nisch, Retsat, Eif3h, Ttn, Lgals3, Tmcc2, Clic2, Cox6a2, Ldhb, Sparcl1, Vamp5, Nudt4, Habp4, Dlc1,
Usp28, Mki67, Psmb3, Ybx1, Kiaa1755, Pkig, Cx3cl1, Prph, Srsf5, Cdc42, Dapk1, Rufy1, Mrps5, Phospho1, Ccdc80, Rab11a, Ptp4a3, Atp5mc3, Cdk5rap1, Hnrnpm, Tyrobp, Gda, Anpep, Slc25a3, Fth1,
Rps3a, Guk1, Spcs3, Alas2, Tpsb2, Egln1, Rbm10, Puf60, Hipk1, Eln, Strn4, Amfr, Nrbp2, Nid2, Sgcb, Eif5, Kdelr1, Tubb4b, Sptbn1, Thada, Trim28, Clu, Prc1, Pitrm1, Kifc1,
Myh9, Sf3b2, Gpr21, Gabarap, Tmpo, Chd4, Ctdsp1, Golga7, Hspe1, Pts, Btf3, Ywhah, Echdc2, Cdkn2c, Rps6, Itga7, Luc7l2, Rhoc, Anxa5, Atp6v0b, Tpm4, Ehd4, Dpp7, Racgap1, Bcas2,
Tacr1, Ddx6, Slc6a18, Snw1, Ccl2, Lrrfip2, Cdh13, Pdlim3, Abcc1, Tns1, Scamp4, Hmgn1, Pex5, Stat3, Tubb5, Cdv3l1, Map1a, Prps1, Baat, Gadd45a, Flna, Pnp, Wipf1, Btg2, Desi2,
C17h6orf62-ps1, Hspb6, Tceal9, Rpl10a, Stard7, Csde1, Serping1, Ddi2, Cfl1, Myadm, Htra1, Purg, Cidea, Vdac3, Triobp, Ehd2, Nlgn2, Fam98a, Ghdc, Tpm1, Acvr1, Tardbp, Rps20, Bcap31, Tln1,
Pklr, Abcf1, Bri3, Hk1, Rangrf, Atp6ap2, Mrfap1, Tagln2, Sparc, Hspb8, Mgp, Pabir1, Enc1, Ptpa, Marcksl1, Stat2, Fam111a, Fkbp1a, Adora3, Akr1a1, Sdhb, Dab2ip, Litaf, Lamp1, Lix1l,
Txn1, Rpl23, Cav1, Cryab, Snx3, Dennd5a, Rps8, S100a4, Dyrk2, Penk, Hip1, Gnb1, Pola2, Col5a1, Tcp1, Folr1, Pacsin2, Rpl39, Adam15, Obscn, Vps51, C1qc, Asic3, Pecr, Prpf39,
Atp1b1, Pcbp1, Rtl8a, Etfb, Tprg1l, Plk2, Apln, RT1-Da, Lmcd1, Xirp1, Scn4a, Ppm1b, Shank3, Ran, Nedd4, Ephx2, Hadh, Atp5f1d, Klf9, Mgmt, Capg, Scn7a, Polr2f, Hectd1, Gask1b,
Slc37a4, Dram2, Glod5, Alpk3, Pdlim1, Lrp1, Ubqln4, Txnip, Ramp2, Agl, Slc25a4, Mfge8, Akap17a, Adgre5, Inhbe, Bckdhb, Pyroxd2, Pccb, Rabep1, Nrep, Phlda3, Oxr1, Ucp2, Gpnmb, Coa5,
Stmn1, Pxdn, Psmd12

Down-regulated or lower (297):
Abhd18, Acaa2, Acadl, Acadm, Acads, Acadvl, Acat1, Acot13, Acox1, Acsl1, Acss2, Acta1, Actn2, Acyp1, Auh, Ak3, Akr1b1, Akt1, Als2cl, Anapc5, Ankmy2, Apoo, Araf, Arl1, Arl6ip5,
Arl8b, Atad1, Atp5f1a, Atp5f1c, Atp5mc2, Atp5pb, Atp5po, Bag3, Bckdk, Bmal1, Bsg, Btbd1, Bud31, Bzw2, C1h19orf12, C1qbp, Ca14, Canx, Card19, Casq2, Cavin3, Ccdc141, Ccl5, Ccng1, Cd1d1,
Cd36, Cd74, Cdc50a, Cdkn1a, Cep19, Cggbp1, Chchd3, Chpt1, Chst10, Ciao2b, Cisd1, Ckm, Clpx, Clybl, Cops2, Cops4, Cops6, Coq3, Coq5, Cox10, Cox8b, Crat, Cs, Cstb, Ctsf,
Cyb5a, Cyb5b, Cycs, Dctn5, Dcxr, Ddit4l, Decr1, Depp1, Dhrs7c, Dnaaf9, Dnaja2, Doc2g, Dstn, Echs1, Eci3, Efnb3, Efr3a, Egln3, Fam162a, Fgf1, Fhl1, Fitm1, Fundc1, Gars1, Gbe1,
Gipc2, Gmpr, Gpsm1, Grn, Grpel1, Hacd1, Hand1, Hcfc1r1, Hdip1, HIAT1, Hibadh, Hltf, Hopx, Hprt1, Hspa4, Hspa8, Htra3, Ibsp, Icam1, Iftap, Igfbp5, Immt, Inpp5a, Irf7, Isca1,
Isg20l1, Jam2, Kat2b, Klc1, Klhl8, Kmt2b, Lamp2, Lamtor2, Ldaf1, Ldhal1, Lgalsl, Lmod2, LOC120101643, LOC120102456, LOC690109, Ltap1, Macrod1, Maf1, Man2c1, Mat2b, Mavs, Mccc1, Mcrip2, Mdh1, Mdh2,
Me3, Mepce, Mfn2, Micos10, Mlip, Mmp2, Mpc1, Mrpl11, Mrpl15, Mrpl16, Mrpl21, Mrpl28, Mrpl30, Mrpl32, Mrpl43, Mrps14, Mrps15, Mrps16, Mrps18b, Mrps24, Mrps28, Mrps33, Mrps35, Mrps7, Mtch2,
Mtmr2, Mtx2, Mybpc3, Myl3, Ndufa10l1, Ndufb11, Ndufb8, Ndufs2, Ndufs6, Ndufs7, Ndufv2, Nek7, Nfib, Nit2, Nme2, Nnt, Ola1, Pacc1, Palm2akap2, Pcca, Pcmtd2, Pde4dip, Pdk1, Pdk2, Pdp1,
Pfdn5, Pgam1, Pgk1, Pgs1, Phb2, Phlda1, Pitpnb, Plin3, Plpp7, Pole4, Ppargc1a, Ppif, Ppp1cb, Ppp1r3c, Prr14, Psma1, Psma4, Psma5, Psma6, Psmb7, Psmc5, Ptcd3, Ptgis, Ptgr1, Pxmp2,
Pxmp4, Rack1, Rbis, Rbpms, Rcan2, Rnase4, Rnasek, Rnf10, Rnpep, Rpl12, Rpl6, Rps10, Rps11, Rpsa, Rrad, Rxrg, Scp2, Sdcbp, Sdf4, Sdhd, Selenof, Serf2, Sert1, Sh3bgr, Slc16a1,
Slc25a20, Slc2a4, Slc30a9, Slc35f5, Slc38a2, Slc4a1ap, Smad5, Smim7, Snrnp27, Sod1, Sod2, Spink8, Src, Stau2, Sts, Suclg1, Sypl1, Tceal8, Tfg, Tfrc, Tigar, Timm10, Timm23, Tle5, Tmem134,
Tmem256, Tmem38a, Tmem65, Tnni3, Tnni3k, Tpd52l1, Trex1, Tsc22d3, Tsen34, Tspan12, Tspan3, Tst, Ttc1, Ube2b, Ubl3, Ugp2, Uqcrc2, Urod, Vegfa, Zdhhc4, Zfand6, Zfx

Gene list: Daunorubicin-4 mg/kg in Saline-Rat-Heart-14d
